Gene list: Tucatinib_SNU-423
Species: Homo sapiens
Database: Harmonizome dataset Tahoe Therapeutics Tahoe 100M Perturbation Atlas
Description: Tucatinib perturbation in SNU-423 cell line (Tahoe Therapeutics)
Set type: drug perturbation
Association: gene-drug perturbation associations by differential expression of gene following drug perturbation
Measurement: gene expression by RNA-seq

Increased expression (100):
SOD2, MYH9, TRIO, NAV2, EEF2, CADM1, GBE1, FNDC3B, KCNMA1, HIVEP2, HDAC9, LOC112694756, SPTBN1, PLOD2, FNIP1, PGK1, SFTPA2, MYOF, FMNL2, FN1, BACE2, GRIN2A, ZMIZ1, DST, ATXN1,
ARRDC3, COL6A3, RPL4, TIMP2, EEF1A1, CD44, SMG1, FHIP1A, ANKRD1, APP, SPAG9, HSPA8, RPL3, GPC6, LDHA, MXI1, UBA6, HELZ, TMSB4X, HSP90AB1, WDFY1, FBXO32, PPP1R15A, NEDD4L, EPB41L2,
COL5A1, MAGI2, FLNA, ESYT2, SERPINE1, ANXA1, CDH13, ANO6, COL6A2, SDK1, MACF1, RBMS3, ZNF292, ICAM1, RBFOX1, TNFAIP3, CD59, HUWE1, PLIN2, NDRG1, RUNX1, CCBE1, KIAA1217, ADM, DUSP10,
ABI3BP, PFKFB3, IGFN1, PRELID2, ABTB2, DYNC1H1, NONO, MORF4L2, APLP2, FRMPD4, P4HA1, SLC41A2, AMPD3, SLC2A1, BIRC3, SNX9, CRIM1, SDC4, PPARD, PDE10A, ITPR3, IGF2R, RND3, KDM4C, JMJD1C

Decreased expression (100):
VCL, DCBLD2, FRMD4A, BICC1, GLIS3, VIM, AKAP12, NAMPT, HMGA2, SCD, RTN4, PHLDB2, PAPPA, VMP1, PTMA, NABP1, GAPDH, IER3, HIF1A, FTL, MARCKS, PALLD, ZMYND8, EGR1, EXT1,
EIF1, IGFBP3, RPLP1, GNAS, KYNU, RPL37A, SLC38A1, ITGA3, WSB1, TOP1, THBS1, TOP2A, FAM20C, SMC4, MKI67, THOC2, CTSD, IQCJ-SCHIP1, SLC38A2, RAI14, HDAC8, ACTG1, ATRX, ITGB1, RPS6,
RRBP1, OSMR, ARHGAP5, ARL6IP1, DCBLD1, CDK17, ATP2B1, RPL35A, SLC4A7, TFPI, HSPA5, CENPF, FBXO11, PALM2AKAP2, TMEM41B, TNNC1, JAK2, KPNB1, SMURF2, PTPN12, SRSF11, GREM1, BTG1, IL6, TPT1,
HLA-A, TXNRD1, SMAD2, TPM4, NCOA7, SRGAP1, CLMP, EHBP1, RIGI, KHDRBS1, MON2, BCAR3, ASPM, SLC16A3, STK17A, GOPC, RBM39, NIPBL, PHLDA1, IFI6, PDLIM5, POLR2A, SEMA3A, DIAPH3, KRT19
